Genes Up-Regulated In Myotonic Dystrophy 2 Markers In Human Biceps Brachii GSE37084
Mus musculus, Enrichr library HDSigDB Mouse 2021

Study: GSE37084
Set type: gene signatures collected for Huntington's disease research
Resource: https://www.hdinhd.org/

Genes (338):
Msi2, Wfdc13, Rcbtb1, Phka1, Mrps7, Timp1, Tbc1d32, Ptpn2, Dctn1, Ark2c, Ryr3, Ddx11, Limch1, Nfix, Sptlc2, Snx22, Kcnk2, Tcf25, Gnptab, Plau, Map4k4, Rttn, Bambi, Col25a1, Clcnkb,
Melk, Msrb1, Ptcd2, Slc2a8, Sppl3, Chd1l, Rtn1, Cpne8, Krt81, Aqp7, Pacrgl, Clpb, Amz1, Snhg15, Osbpl7, Msantd1, Chrm2, Plxnd1, Efcab7, Ccdc183, Spn, Mrc2, Fgd6, Srgap2, A1bg,
Nadsyn1, Grin2d, Fgg, Fsd1l, Rasef, Man2c1, Rorc, Tmem59l, Snx1, F11, Zscan5b, Mbnl2, Parvb, Fst, Ilf3, Fgfr4, Afap1l2, Tead1, Stk32c, Slc25a17, Dync2h1, Sparc, Mapk12, Card14, Lrp2,
Stat6, Kif14, Phyhd1, Myom1, Ncor2, Cers5, Ppp6r1, Usp54, Entpd2, Tnfrsf19, Klf1, Col19a1, Nags, Tenm2, Nr3c2, Cavin3, Fam114a1, Snx15, Tas1r1, Krt17, Slc5a11, Scpep1, Ptpn21, Dtnbp1, Ap2b1,
Tmem107, Krt83, Synpo2, Tmem232, Speg, Sbf2, Sh3bp2, Sag, Bpifa5, Mad1l1, Ubac2, Galntl6, Metap1d, Fam72a, Sh3bp1, Rdh13, Itgb1, Gcnt2, Narf, Lmo7, Myl2, Rps6ka2, Mpo, Plekha7, Gas2l1,
Acan, Cdhr2, Ssbp4, Dnajc4, Arhgef3, Bcl7c, Mink1, Tmc6, Cd8a, Pfkfb2, Thbs1, Arg2, Gsk3b, Ngef, Lrrc18, Cd164l2, Efr3b, Adora3, Ifih1, Tepsin, Lmf1, Jak2, Zmat4, Snhg20, Sptlc3,
Relt, Mtx3, Traf4, Ypel4, Slc52a2, Pla2g4c, Prepl, Saa4, C2cd4c, Ttn, Slc12a7, Aoc3, Fam110b, Tsc2, Fam120c, Dhtkd1, Mboat7, Kif7, Ptprn, Fam110c, Pde2a, Pcyox1l, Ank3, Slc34a1, Col16a1,
Serinc2, Erbb3, Pex5l, Svil, Tmem212, Camkk1, Hectd4, Uap1l1, Htr2b, Phospho1, Eras, Tdo2, Psmc5, Dhx37, Mxra8, L1cam, Mafg, Agtpbp1, Slc3a1, Nrp2, Lrrc27, Wwp2, Galnt13, Foxn4, Scamp4,
Avil, Fbxo41, Catsper2, Ldhb, Piezo1, Aldoa, Mycbp2, Pdlim5, Wwc2, Hook2, Atp1b4, Sgsm1, Fez2, Dsc3, Eda2r, Mrtfb, Dna2, Rin3, Letmd1, Npas2, Zmym1, Ccdc136, Rtn4rl2, Lrrn4cl, Gsap,
Magea6, Rps6ka6, Prkd1, Rims1, Tyrp1, Mustn1, Timd4, Med7, Papolb, Mcf2l, Cd22, Cdh2, Pnmt, Proz, Krabd3, Colq, Col24a1, Sesn3, Ldb3, Pdp1, Lrp1b, Csn2, Cttn, Camk2b, Ryr2,
Oxt, Zp3, Strc, Tbc1d10a, Hps1, Xpo4, Fam174b, Fcgbpl1, Fam107b, Txnl1, Krt86, Rnf167, Wnk1, Pde6h, Igfl3, Idh3b, Tspan13, Irf7, Wee2, R3hdm2, Bola3, Batf3, Ccl25, Ahcyl2, Armcx4,
C4b, Rps6ka5, Hsf1, Tbxas1, Lrrk2, Kiss1, Dsc2, Cpne6, Zc3hc1, Aif1l, Stab1, Lpcat3, Gpsm3, Cdc42bpb, Ebf2, Slc2a7, Cel, Arl6ip4, Asph, Ptch1, Wdr59, Ptprn2, Nup205, Cimip2a, Camk2g,
Pah, Dnajb13, Kank1, Pdia6, Ablim1, Marf1, Ostn, Gimap3, Hpgd, Cped1, Macroh2a1, Rassf9, Gucy1b2, Rgs16, Cd101, Dnah11, Cadm1, Csnk1g1, Slc16a9, Cpsf4l, Chgb, Pla2g4b, Papola, Jazf1, Adgrf3,
Ern2, Fcrl5, Prex1, Nuf2, Smco4, Aldh6a1, Tmigd3, Anln, Tmem35a, Itih4, Wipf2, Npy6r, Slc17a1
